Gene list: CPC006 NCIH2073 6H-mst- 312-11.1
Species: Homo sapiens
Database: Enrichr library LINCS L1000 Chem Pert
Set type: genes differentially expressed after treatment with a drug or compound
Resource: https://clue.io/

Up-regulated or higher (71):
- KLF3-AS1 (KLF3 antisense RNA 1)
- CASP10 (caspase 10)
- ABCA6 (ATP binding cassette subfamily A member 6)
- CRY2 (cryptochrome circadian regulator 2)
- NPM1 (nucleophosmin 1)
- CDKN2D (cyclin dependent kinase inhibitor 2D)
- CLTA (clathrin light chain A)
- STUM (stum, mechanosensory transduction mediator homolog)
- DCAF11 (DDB1 and CUL4 associated factor 11)
- ATP5PO (ATP synthase peripheral stalk subunit OSCP)
- ARHGAP35 (Rho GTPase activating protein 35)
- P4HA2 (prolyl 4-hydroxylase subunit alpha 2)
- ISL1 (ISL LIM homeobox 1)
- IGFBP1 (insulin like growth factor binding protein 1)
- RARB (retinoic acid receptor beta)
- ITGA2B (integrin subunit alpha 2b)
- C1QA (complement C1q A chain)
- P2RY2 (purinergic receptor P2Y2)
- TBXA2R (thromboxane A2 receptor)
- EPS8L1 (EPS8 signaling adaptor L1)
- GRN (granulin precursor)
- CCND2 (cyclin D2)
- HNRNPR (heterogeneous nuclear ribonucleoprotein R)
- ALX3 (ALX homeobox 3)
- CETN1 (centrin 1)
- HGF (hepatocyte growth factor)
- IQCH (IQ motif containing H)
- ERAL1 (Era like 12S mitochondrial rRNA chaperone 1)
- FAIM (Fas apoptotic inhibitory molecule)
- LGALS4 (galectin 4)
- FOXJ3 (forkhead box J3)
- CYP2J2 (cytochrome P450 family 2 subfamily J member 2)
- JMJD7 (jumonji domain containing 7)
- NMT1 (N-myristoyltransferase 1)
- CCNB2 (cyclin B2)
- AKT1 (AKT serine/threonine kinase 1)
- TGFBR2 (transforming growth factor beta receptor 2)
- PPFIBP1 (PPFIB scaffold protein 1)
- DBP (D-box binding PAR bZIP transcription factor)
- STIMATE (STIM activating enhancer)
- CELA2B (chymotrypsin like elastase 2B)
- ITGB3BP (integrin subunit beta 3 binding protein)
- ATP2B1 (ATPase plasma membrane Ca2+ transporting 1)
- KLHL20 (kelch like family member 20)
- HUNK (hormonally up-regulated Neu-associated kinase)
- C5 (complement C5)
- PSMB10 (proteasome 20S subunit beta 10)
- ADAM10 (ADAM metallopeptidase domain 10)
- UTP25 (UTP25 small subunit processome component)
- EPS15 (epidermal growth factor receptor pathway substrate 15)
- HBS1L (HBS1 like translational GTPase)
- BIRC2 (baculoviral IAP repeat containing 2)
- PLCE1 (phospholipase C epsilon 1)
- C1QBP (complement C1q binding protein)
- ATF7IP (activating transcription factor 7 interacting protein)
- HCG4B (HLA complex group 4B)
- CYP4A11 (cytochrome P450 family 4 subfamily A member 11)
- BCL7A (BAF chromatin remodeling complex subunit BCL7A)
- CD40 (CD40 molecule)
- GTF2H3 (general transcription factor IIH subunit 3)
- CIZ1 (CDKN1A interacting zinc finger protein 1)
- FLJ42627 (uncharacterized LOC645644)
- ADH5 (alcohol dehydrogenase 5 (class III), chi polypeptide)
- CLXN (calaxin)
- PLEKHM1 (pleckstrin homology and RUN domain containing M1)
- FZD9 (frizzled class receptor 9)
- ODR4 (odr-4 GPCR localization factor homolog)
- PRDM16 (PR/SET domain 16)
- TBC1D1 (TBC1 domain family member 1)
- WASHC3 (WASH complex subunit 3)
- ABCA5 (ATP binding cassette subfamily A member 5)

Down-regulated or lower (46):
ABCG1, ALOX5AP, AQP9, ARID4A, ARID4B, ARMH3, ATP6V1D, ATP8B2, BET1, BMP3, BTF3P11, CBX8, CD44, CDK10, COG4, COG7, DIPK2B, DSG2, EFHD1, FAM120A, FPGS, FZD7, GPX1, HAX1, HTATSF1,
ID2, IMPG1, ITCH, ITGB3, KIF2C, KNOP1, NRF1, NUP93, RASGRF1, SKIC2, TBP, TCEA2, TMEM109, TRIB3, WWOX, ZNF821, ZNF83, ZWILCH, ZWINT, ZXDB, ZXDC
